Organism: Homo sapiens
Source: Enrichr library RNAseq Automatic GEO Signatures Human
Set type: genes differentially expressed between conditions of a GEO RNA-seq study

Up-regulated or higher (250):
SLC2A1, RNASEH2A, RPL9P8, RPL29, TOMM6, ID3, APOA2, IGSF1, RPL36A, RPL38, SORL1, HINT1, C19orf48P, CKB, PSMA5, ID1, RRM2, RPLP1, TIMM8B, TUBA1B, BLOC1S1, RPL34, RPS17, RPL18A, DUT,
ATP5ME, RPS3A, AC012314.1, TAFA5, RPS29, AC012314.4, APOBEC3C, ROMO1, SULT1A1, RMI2, RPS28, ATOX1, MMADHC, LOX, RPL37, MRPL11, TMEM101, GPX4, STOML2, TUBA1C, UROD, SLC25A6, CDK4, NUDT2, ETFB,
E2F1, RPS20, RPS27, EIF2B3, RRM1, ATP5MG, RPL35A, RPL17, NME1, NPTXR, FOXO1, AKR1A1, EFEMP2, RPS16, APOM, MGMT, IGFBP1, SLC3A2, DCTPP1, OSBPL10, TUBB4B, EXOSC7, UBA52, APRT, RPL32,
RPL18, RPS12, NDUFB7, DDT, LPCAT1, RPL23A, COX7A2, RPL23, TIMM17B, AC012314.5, EIF6, NDUFS5, FAU, RPS4Y1, PFN2, RPL24, APOC4-APOC2, CIAO2B, TUBB, DTL, GPX3, LSM5, VDAC2, RPL35, PTAFR,
SPAG4, ETHE1, NEDD8, RPL31, HPN, MRPL12, PSMB3, ATP5F1E, DAB2, NDUFAB1, RPL13, ANGPTL2, GPRC5C, FGD4, COX7C, GPAA1, MZT2B, TRMT112, BTF3L4P2, RPL30, ECI1, BSG, ERO1A, RNF7, SNRPD2,
RPL41, GSTO1, CHCHD2, ENOPH1, SHMT2, MXRA7, BLVRB, COXFA4, COX6C, RAB11A, GTF2H5, TNNC1, NDUFA13, FHL2, DNPH1, COX4I1, AKR7A2, ATP5MC2, ANXA2, DMAC1, APOC1, ZDHHC14, IGFBP2, SEMA3B, RPS23,
ATP5MC3, AC012314.3, RPL10A, CRLF1, RPS21, IFT52, POLE4, CHID1, COX6B1, UHRF1, MTHFD2, AC012314.6, MIF, GAPDH, COA4, TMEM45B, SLC25A11, COA6, RPS18, KCMF1, CHST15, UBC, NREP, PSAT1, PPIL3,
NDUFB5, ERRFI1, UQCRQ, STMN3, NUP37, MISP, HMOX1, PHGDH, ERH, PCK2, PHB2, EIF3K, RPS10, MRPL17, TMEM256, RPL37A, HMGN2, EXOSC5, RPS27A, RNASET2, DLK1, ISM2, UQCRH, ITGB3BP, TMEM106C,
HPD, RPL26, RPS15A, RPL36, HSPG2, LGALS1, RPL39, RNF181, HSD17B8, TOMM5, MZT2A, RPS8, NDUFB6, CTSH, HSD17B2, CBX2, RP11-345J4.5, RPL10, COX8A, MRPS23, RPL8, NGLY1, ADSL, AC012314.2, LRRC75A,
IGFBP3, PET100, PROSER2, AK2, ESD, WDR18, ANAPC11, TMEM14B, ATP5PD, OST4, MRPS18A, NEDD4L, RPS5, MGST2, LSM7, ACTG1, ELF3, RPL27, MTFP1, RPS14, EEF1B2, PDLIM2, NDUFS3, RPL12, CCNB1IP1

Down-regulated or lower (250):
SAFB, GOPC, NAPG, FBXO33, TMEM164, REV3L, NIPBL, INPP1, STAT3, CAP2, ZNF664, MLLT6, EIF2AK3, PRP4K, FAM20A, HSPH1, RANBP2, C5orf15, PRICKLE4, GK, ATG2B, ZBTB7A, ZC3H4, ARHGEF11, JUNB,
SEPTIN8, GSTT4, ARHGEF28, RPS6KB1, CDK13, OGT, CHORDC1, SPON2, RFC1, SLC6A12, TEAD2, TOB1, CREB3L3, MZF1, PRPF38B, IL1R1, TOGARAM1, MTRR, IP6K2, OTUD3, VPS13C, PTPN12, ARGLU1, DNHD1, MCHR1,
GPR75, ZFP91, RP11-211G3.2, AP1G1, CNOT11, GSK3B, CYP21A1P, OTX1, RRAD, CCAR1, PARP9, CHD2, SPTSSB, MKLN1, TAPBP, BDH1, SLC39A11, RTKN, LUC7L3, FAM222A, SIRT7, AIFM1, WAC, NUMB, WASH5P,
C1orf116, NAPEPLD, AMACR, ANK2, ZC3H11A, SETDB2, MR1, NAPB, RAB15, ENO3, SEPTIN6, TACC1, RBM25, PIK3R1, WASHC2A, STK38, WASF1, TP53INP1, COBLL1, DYNC1LI2, HNRNPH1, A2M, UBAP2L, PRRG4, XPO1,
MED17, SAP25, REST, STXBP4, CAB39L, DCAF5, SNAPC1, FAM3C2P, EMSY, DLG1, HCFC1, ELF1, B3GLCT, TRIM33, SFPQ, KRI1, CCNY, RAB31, UGT1A6, ZNF548, MIA3, COL9A3, LIMA1, CCDC86, ZFPM1,
NUP205, IER5, NXF1, RIGI, NFKB1, SOX9, ZFTRAF1, SRRT, HPS4, EPHX1, HID1, CREBRF, PIK3AP1, PDXDC1, PSME4, PRPF39, ZNF182, GSPT1, GOLIM4, ZMAT3, ALPK3, SCAF4, DDX3X, WDFY2, PALM3,
CHMP4B, CNOT3, KDM6A, DAP, POLR2A, ANKRD54, UNC5CL, MTSS2, WASHC2C, PNPLA6, MERTK, RHOBTB3, SREK1, TSPYL4, KCNJ10, TDG, LIN28B, AKAP8L, LITAF, SEC14L1, ATP6V1A, EP300, KLHL14, THRB, HIVEP1,
CABLES1, NDEL1, GFI1, WASH2P, PLEKHB1, STX1B, SIRPA, MBNL2, QKI, ADD1, IRF2, TRIM73, LYAR, SNX1, FUT3, PLEKHA5, PRIMA1, MBNL1, MTA2, SUPT6H, UGT2B4, AQP6, RBBP6, WDR26, C4B,
GOLGB1, TOPORS, UBA3, PPM1K, SAFB2, HIF1A, RBM6, SUPT5H, FNBP4, MXD1, DCUN1D3, TLCD2, GDNF, ACSS1, ATP8B2, ZNF274, RBM15, SOWAHA, SNRNP70, P3H1, IGFL4, DDX3Y, MARK3, ZC3H13, OTUD5,
MAPRE2, SRSF11, ARHGEF12, COL27A1, AOC2, ZBTB46, WRNIP1, TLE3, HSPA4, RAB2B, CDK10, CCNL2, LPGAT1, CNNM1, GOLGA4, BRD2, IQGAP2, SLC35B4, HEXIM1, PKD2, CD37, FCGBP, HECTD4, EWSR1, IKBKB

Gene set: Toxicogenomics Flame Retardant 2-Butoxyethyl GSE109072 1
Study: GSE109072
